# BE-76-XL76_0.01uM

Organism: Homo sapiens
Source: Harmonizome dataset NIBR DRUG-seq U2OS MoA Box Gene Expression Profiles
Set type: drug perturbation
Association: gene-drug perturbation associations by differential expression of gene following drug perturbation
Measurement: gene expression by RNA-seq

Dose=0.01uM, (1-Carbamoyl-3-{[(1R,3S,5R)-3-(3-chloro-2-fluoro-benzylcarbamoyl)-2-aza-bicyclo[3.1.0]hexane-2-carbonyl]-amino}-1H-indol-5-yloxy)-acetic acid, Complement Factor D (CFD) Inhibitor targeting CFD (Novartis, 68284110)

Increased expression (3):
UQCRQ, LSM7, CCDC121

Decreased expression (2):
- SART1 (spliceosome associated factor 1, recruiter of U4/U6.U5 tri-snRNP)
- TXLNA (taxilin alpha)

Link: https://pubchem.ncbi.nlm.nih.gov/compound/68284110
